NEK2 knockdown 96h HEPG2
Homo sapiens, Enrichr library L1000 Kinase and GPCR Perturbations

Set type: genes differentially expressed after knockdown, knockout, mutation or overexpression of the named gene
Resource: https://clue.io/

Up-regulated or higher (300):
AAK1, ABCF2, ABCG4, ABO, ACVR1B, ADAM20, ADAM22, ADAMTS7, ADCY10, ADRA1A, ALOXE3, ANKFY1, ANKMY1, AP4E1, APOF, ARHGEF12, ARPIN, ASIC1, ASIC3, ATG13, BBS9, BIN3-IT1, BRAP, BRD7P3, BTBD18,
BTRC, C14orf93, C1orf159, CACNA1I, CAMSAP1, CAPN11, CASP10, CASP2, CCDC33, CCDC40, CEBPZ, CEP290, CHRNE, CIRSR, CORO2B, COX7A2L, CPLANE1, CREBZF, CUL2, CYP2C9, CYP2D6, CYTH1, CYTH3, DCAF8, DDX51,
DECR1, DHRS1, DIAPH2, DIAPH3, DLX6, DMPK, DNAAF8, DNAH2, DNAJC11, DNAJC4, DOCK5, DRICH1, DTNB, DXO, EDRF1, EEF1A1, EIF3B, EIF3F, ENOSF1, EPB41, ERICH1, ESR1, ESS2, EXTL1, FAM106A,
FETUB, FEZF2, FGF12, FGFR2, FKBP6, FKRP, FLJ11292, FSTL4, FTSJ3, FYCO1, GABRR1, GCGR, GCM2, GHR, GJC2, GM2A, GOLGA1, GPATCH3, GPR45, GPX5, GRM7, GTPBP1, HCN4, HCRTR2, HEMK1,
HESX1, HLA-DMA, HPS1, HRH4, HRK, HSD3B2, HTR1F, IFNA10, IFT54, IFT56, IL22RA1, IL36A, INVS, KAZN, KCNAB3, KCNH4, KCNJ14, KCNK7, KCNQ4, KCTD13, KIF17, KIF25, KLHL18, KRT19P2, KRT33A,
KRT34, KRT84, KRTAP2-4, LARP4B, LCOR, LOC100129648, LOC100130331, LOC100507164, LOC100507424, LOC202181, LOC441601, LOC646934, LOC729164, LOC730227, LPAL2, LPCAT3, LUZP2, MACO1, MASP2, MDH2, MECR, MED14, MED25, MGAT5, MLLT10,
MMACHC, MMS19, MON2, MRPS12, MSH3, MTERF3, MTMR1, MTMR10, MTNR1A, MTOR, MUC4, MVK, NACA, NCLN, NECTIN1, NEU2, NEUROD4, NHLRC2, NOS1, NPHP1, NPHP4, NPVF, NPY2R, NPY4R, NR1I2,
NR2C1, NSDHL, NSUN5, NUP188, NYX, OCRL, OGA, OR2J2, OR7A17, OR7E24, OSBPL10, OSBPL7, OVOL1, PADI4, PAX4, PCYT1B, PDCD11, PDE7B, PEX1, PGM5, PHF7, PIK3R4, PIWIL2, PLAAT2, POU2F1,
POU2F2, POU6F1, PPARA, PPIA, PPIE, PRDM4, PREX2, PSG1, PSG9, PSMD9, PVT1, RACK1, RANBP3, RBM26, RERE, RFC1, RFPL1S, RGS12, RITA1, RNF123, RNF17, RNF216, RNF40, RPL10, RPL18,
RPL23A, RPL32, RPL39L, RPL41, RPL7A, RPLP1, RPS13, RPS15, RPS18, RPS19, RPS2, RPS24, RPS27, RRP12, S1PR2, SAA3P, SCAPER, SCLY, SCRN3, SECISBP2, SEMA7A, SETDB1, SFI1, SIRT3, SLC25A6,
SLC5A4, SLC68A1, SMARCD1, SNCA, SNRNP200, SPATA2, SPATA31C2, SPATA6L, SPOUT1, SRCAP, SSTR2, STK38, STRN4, SUN1, TAF6L, TAS2R16, TBL2, TBXT, TEKT2, TIMM8A, TMLHE, TNKS, TRAP1, TRIT1, TRPC5,
TRPV5, UNC45A, URB1, USH2A, USP2, USP32, VPS45, WBP4, WDTC1, WRAP73, XCR1, ZBTB3, ZC4H2, ZCWPW1, ZER1, ZFR2, ZHX3, ZNF197, ZNF3, ZNF337, ZNF407, ZNF75D, ZNF79, ZNF821, ZSCAN2

Down-regulated or lower (300):
MR1, GNAO1, CYRIB, UBE2V2, BUB1, POLR2A, MPRIP, CCDC57, EXTL3, TIMELESS, TRIM3, H4C8, NIN, OBP2A, POLR2H, AIP, H2BC13, NFKBIL1, LLPH, HNF1A, CBFB, GABRR2, SEC24D, POU3F4, DOC2B,
FARS2, MAPK7, KIF24, PARVA, H2BC10, FGF18, NSL1, IKZF4, APC, PPP2R5A, IL12RB1, WNT1, CEP250, KIAA0586, MMP11, CYREN, PSPN, RAD51, LOC145678, ZSCAN12, TRIP11, TAAR3P, TPR, PSMG1, GREB1L,
NFYA, TLX3, CD3G, MYO10, HSPA12A, NKX6-1, SPAG7, PCM1, PDGFB, KRT23, NOP56, HABP4, PRDM10, GTF2A2, DICER1, CSNK1A1, SLC5A12, H4C13, TMEM11, YEATS4, IGLV6-57, CEPT1, PHAF1, C3, FSHB,
PFN1, OPA3, USB1, GTSE1, CADM4, WDR55, PCNA, AARS1, MED7, JAK3, CCT8L2, PRRG2, CREB3, DPH5, NCAPH, INPPL1, OARD1, SLC6A2, FUBP1, GRAP2, NEK1, LYZL6, KCNA3, FIRRM, SYNCRIP,
NAGLU, BORCS6, IFT25, ASAP1-IT1, TBCE, HNRNPA3P1, FKBP4, SERINC3, GFER, SYNGR2, RPN1, FGF22, ATF6, SYDE1, TUB, EFCAB11, GNRHR, TMED1, RNF115, INTS7, PRKACA, PLOD3, CDK9, LMAN2, SOX14,
MC1R, H4C6, HGH1, CHRD, METTL18, CEBPB, CGGBP1, RRAGA, RRBP1, H1-6, AIF1, MALT1, KRT18, MTMR8, CNGB1, MUS81, MKRN3, PPIB, POLD3, SAMD4B, PRORP, DUT, PLSCR1, ECT2, PPP2CB,
DPP3, CDKN3, FILIP1L, GPR63, TFDP1, ALLC, DCTN5, PIN1P1, CYP2A13, LRRC1, PIGK, TNFRSF21, DIDO1, RSBN1, PCDHA2, DR1, USP1, H2AX, PTTG3P, TRIM15, MAN1A2, TMED5, MCF2L, PRUNE1, RABL6,
SPIN2A, RAP2B, APLP1, PHC3, RHBG, GEMIN2, SLC29A1, BCL2, PEX16, ARID3A, DYRK1A, ADAMTSL4, FH, ARHGEF17, GNAI3, TMEM14A, TEDC2, RAP2A, SELE, LHX1, TMEM238L, RRP1B, NUBP1, ZNF668, SEL1L,
RBM7, HTR6, TMSB10, CCT8, FGF23, ANKMY2, PTPRF, MRPL13, RANGRF, USP22, DHX35, SAMD14, CBX8, ACTR2, AGPAT3, BRF1, INPP5J, MMP25, PLK4, ARHGAP11A, IL16, FAIM2, FOXB1, FBXO5, CCR1,
EDN1, H2BC3, EXO5, PARD6A, MRPS14, TRIM48, RPS6, LARP7, CD58, GZMM, SPTLC2, H3C2, PCDHB1, FAABTP, ITGB8, PTPN6, RNASEH2A, FAT1, BRSK2, MAP2K4, PLA2G2E, CENPN, SLC2A11, ACADVL, INSRR,
HERC3, TMED7, GNAT1, H1-3, PDK3, NPAS3, TRIM27, EMC9, B3GALT4, ENTPD2, S100A4, TAOK2, CBL, TREH, PSG11, B9D1, XYLB, SPCS3, TCF20, ZNF613, AHCTF1, ZNF467, DBF4B, FBXL8, PRKAA2,
RRP1, DNASE1, PCMT1, CDK1, DDX28, CRYGB, SSTR5, SAMD4A, UBE3A, RPL27, LOC100287590, DDX47, H3C7, ADGRB3, RTF2, ARF6, TFDP3, COPS3, HDAC2, DHRS7B, KIDINS220, CHMP2B, ZNF335, OSM, CABP2
